LMO3 KD human GSE41712 sample 1789
Homo sapiens, Enrichr library Gene Perturbations from GEO

Study: GSE41712
Set type: genes differentially expressed after knockdown, knockout, mutation or overexpression of the named gene
Resource: http://www.ncbi.nlm.nih.gov/geo/

Up-regulated or higher (201):
PPDPF, CHPF, SNORD116-6, DNAI3, SBSPON, ID3, SFRP1, TAS2R40, TSPAN11, MXRA8, BTG2, SUSD2, IL20RB, C5orf22, RORB, SERPINB9, ID1, FRZB, CAVIN3, MMP11, OR52N5, ELOB, PLCD3, PODNL1, SESN3,
TK2, DAG1, CAMK2N1, MOB3B, PTPRU, REEP2, ADRA2A, PRELP, TP53INP2, SCRG1, SORBS1, RBMY2EP, CD1D, CNTN3, SNORD116-14, ADAMTS5, GPX8, FLJ30064, ISM1, DLX3, LEP, LIX1L, LBH, DHCR24, TMEM59L,
CCDC3, ETV1, TMTC1, NOL7, FUCA1, COXFA4L2, HSPA2, CCDC54, VSTM2L, SLC38A12, CLIC3, LINC00310, SNORD116-9, PIGQ, F8, GALNT7, XAGE-4, MMP24, DUSP23, SNORD113-4, DGCR11, RERG, CD68, DAPL1, NPY5R,
RPL23AP32, OMD, SEMA7A, PCDHB3, ISLR, HIPK3, SMOC2, RASL11B, ACKR1, C5AR2, ACTC1, ANKRD36BP1, TSC22D3, LCLAT1, MAP2, GALNT15, MYCNOS, SLC16A2, DEPP1, FSTL3, ZNF443, NEDD9, RAPGEF5, ADAMTSL1, ZNF235,
COMP, TNFRSF10D, MMP7, ABCD3, AFF2, RNF185, LAMA3, B4GALT4, ARL6IP1, FLJ44896, PDE1A, DPEP1, SLC7A8, OSR2, HS3ST2, FHL5, ADRA2C, UNC13A, GREB1L, ADARB1, LRP4, VTRNA1-2, STC1, PSG3, JAK3,
NCOA2, SULF1, ALCAM, HK2, IGFBP6, LOC90768, DCXR, SNORD116-2, ARL4D, RNU4-2, PLAC8, PSG5, B3GAT3, FAM180A, ZMAT3, PARM1, TNC, LATS2, PLCXD3, GDF15, CHN2, EPCIP-AS1, CDH20, EFHD1, GAFA3,
EHD3, ACKR2, CDR1, RAB31, CHST15, TRMT9B, NKD1, SVEP1, SNORD116-4, TMEM130, LOC100287166, CNTN4, AARD, FNDC1, SLC2A3, NR4A1, KRTAP9-3, NRK, SLC40A1, SCUBE3, ANKRD40, PNRC2, FBLN2, FAIM2, MYO10,
KIAA0040, CASTOR2, PIK3IP1, CKB, SNORD116-8, NT5DC2, PRL, TRIL, HPD, TBC1D2, MXRA5, PDK4, H2AC20, MKX, SCARF2, RIPOR2, CDKN1A, TACSTD2, MMP8, GATA3, SMAD9, SLC4A11, INS-IGF2, SLCO2A1, IGLON5,
HAND2

Down-regulated or lower (399):
ADGRE5, RBP4, SLC6A6, HSD17B6, SLC36A4, MMP1, NNAT, SHMT1, CXCL12, PRKG2, TESPA1, SNORD79, ALPK2, PLA2G2A, ENPEP, ENC1, HSPA7, SLC25A24, SLC19A2, ADAMTS6, ITGB3, LIN7C, CDO1, RIDA, HAS2,
ITIH5, RASA2, AKR1C2, LOC100134822, CHI3L1, PMPCB, TMPO, SDCCAG8, GAS5, FMO3, EFL1P1, SNORD28, CCDC25, AEBP1, AAGAB, SERAC1, TMX3, RBM7, ISOC1, MIR30E, BUB1, PALS2, DNM1, SNAPC1, SQOR,
CENPF, ZCCHC9, IL7, RHOJ, ACVR2A, NUBPL, FGF1, CCL2, FGF5, SMARCA1, DPY19L2, CTSK, NT5E, CRISPLD1, ARHGAP26, ADGRL4, SLC16A7, CLSTN2, SPOCD1, NTM, STEAP4, AKR1C3, SRPX, CARNMT1, PRR11,
TSPAN2, AK5, GRK3, RPS29, COL15A1, ACAT1, THRB, OLFM2, GRIA1, DPP4, RGS4, AVPR1A, SPDL1, COX15, VEPH1, PPARG, TNMD, DKC1, NLN, ABCA6, OSTM1, MIS18BP1, DSG2, HACL1, SFR1,
PDE1B, FAP, HTR2B, KIT, SLIT3, FRRS1, TUFT1, IGSF3, GJA5, BMPER, PCOLCE2, ACKR4, SOS2, SRPX2, CRYZ, PNISR, PCCA, PIM1, DKK2, ADRA1A, LAMTOR3, AKR1C1, INTU, ARHGAP28, SETD7,
ARL6IP6, GPSM2, NECTIN3, OGN, ADH1C, SLC25A40, ECI2, RSL24D1, CLIC6, ASPA, PRMT3, IREB2, PPP2R1B, TMEM176A, CMAHP, AGTR1, RPL22L1, ALDH1B1, ELP1, IFI30, G0S2, MIR224, COL14A1, NMRAL2P, MEST,
TUBA1A, PRUNE2, KIF4A, SUPT20HL2, SNORD44, RDH10, CNN1, TRAPPC2, CAPN6, VSNL1, SPATA9, ADAMTS15, ANLN, TSPAN15, CACNB4, NREP, BKGD, RAB33A, AMY2B, CA2, ITGA7, ADAM12, FIBIN, CLDN11, PTGER3,
DRC4, MOXD1, ADIPOQ, HLTF, PPL, C3, PLIN1, P3H2, CPXM1, CES1P1, KCNMA1, CCN4, EFNA5, MUC15, WEE1, ITGAV, HGF, CD200, FABP4, TFAP2A, MIR145, EVI2B, PLIN4, ST3GAL6, SNORD78,
PDIA5, FJX1, CDC23, INTS13, ADAM19, CPXM2, ABCA8, AADAC, NARS2, GCA, TNFAIP6, POPDC1, ERAP1, RELN, PRICKLE1, PRO2012, ARRB1, TM4SF1, IGFBP2, KCNS2, LPL, APOBEC3B, ADH1A, SLC25A13, C8orf34,
UCHL5, RRM2, NEK7, OR2T8, SPON1, SLC38A4, CYGB, SHROOM3, FMO1, ACACB, NEXN, LAMA4, KCNJ15, PCK1, MAPK10, PDE1C, GALNT12, PLCL2, ALOX5AP, DLEU2, CLINT1, HCN1, FOXM1, SLC22A3, GMFG,
KIF27, ME3, EGFL6, ADH1B, GDF6, TNFRSF11B, SLC35F2, PFKFB1, GPD1, PRKAR2B, SEMA3A, FOXP2, PIGN, ESCO2, MAPKAPK5-AS1, CD163, MOCS1, EPB41L4A-AS1, DPY19L1, LMO3, KPNA5, SINHCAF, NT5DC3, PDCD4, SLC19A3,
SCG5, GPN3, FABP5P3, TMEM62, COMMD8, IL7R, VPS26A, PLPPR4, STRBP, RNF125, SYNPO2, SEMA6A, MDM4, GSAP, GEM, ZNF558, SNORD50B, EBF2, COL4A1, PIBF1, MIR31HG, LOC100129033, PALMD, PRG4, TGFBR3,
MIR21, GAGE2E, AQP7, STK26, GMNN, RNF180, YEATS4, TIAM1, GNG11, GCNT4, FAM230B, AMIGO2, TSPAN18, ITGA3, GMPR, APOE, ABCA9, CA12, CES1, LYAR, PPM1E, AGL, CYP4X1, CDKN3, AK4,
SPCS3, SLC46A3, THRSP, GPX7, PLA2G4A, STK32A, NUSAP1, ABCB7, MARCHF4, DUSP6, NRCAM, FHIP1A, DOK5, POSTN, MCCC1, TES, OLFML2B, ITGA6, CMKLR1, PREX2, BZW2, DAB1, ITGA8, OTUD4, SCD,
ACSL5, CNTNAP1, PARP12, ATP13A3, AVEN, SNORD76, OCR1, FAM216A, IL33, DCLK1, CENPV, ARHGDIB, ACTA2, ITGA9, CLPX, SNORA61, LRIG1, ASPN, SFXN1, ADAMTS12, MINPP1, NLGN1, PLBD1, TMEM131L, C7,
AOC3, CD36, RNF150, SLC6A15, SERPINE2, PRPS2, SCG2, QPCT, FMO2, PDCD1LG2, IQCK, MIX23, MIR99AHG, ERV3-1, EML4, ELOVL2, HSDL2, SMURF2, MIOS, OLAH, PDZRN4, GPR180, M6PR, HERC6
